Set: MTOR CPC014 NPC 24H:BRD-K77008974-001-01-6:10
Species: Homo sapiens
Database: KEA3, L1000FWD kinase drug targets library
Content: genes that change under drugs that target the kinase (L1000)

Genes (456):
CA12, MXI1, OGT, VPS13C, JARID2, PAPSS2, PLPBP, TMEM165, SEMA6A, PHF20, ZNF43, MAP4, GSTA1, GPC1, BASP1, HLA-E, IDI1, EIF3G, PNISR, IGFBP4, CLIC4, HBB, ANXA3, AARS1, MSMB,
PHGDH, XIST, RGS13, COL4A1, ACLY, HP, HOMER1, PTK2B, PALLD, CMC4, CDC20, ASNS, ZNF423, MN1, CEACAM5, CSTB, IFT25, TUBG1, HMGCS1, SLC7A11, CLDN3, BIRC3, S100A12, ATP1B3, FDFT1,
MAP2K5, SLBP, SLC7A5, RPL36, ADAM10, ATF3, RNMT, BAZ2B, TXNIP, GPATCH8, RPL22, SAT1, PTGES, S100A9, PEA15, MOSPD1, CYBA, SOX11, DHCR7, SLC1A3, ETV1, TUBB4B, TBL1X, AP1S2, BEX3,
MACF1, NME1, SDC4, CISD1, DNAJC9, PRG2, KRT13, GPR183, NVL, RPL38, MSMO1, SPTLC2, KLF6, H2AC25, PEG10, ABCC4, EZR, ITGA4, SYF2, LAT2, RAB31, MAN2C1, SORBS2, HMOX1, KDELR2,
MICALL1, PDGFD, ACAT2, ARID4B, EPB41L2, HADHA, RRM2, CD2, LDLR, RFTN1, RAD9A, FEN1, CCL5, ORMDL2, CSTA, SCD, TOX3, NKX3-1, BAX, PLXNB2, ENOSF1, PDZK1IP1, DUSP11, PCBP2, BLVRA,
CIT, DHCR24, N4BP2L2, JMJD1C, NAT1, IDH3A, ARG2, TUBB6, ARPC1B, NPDC1, EIF3E, FYN, PROM1, PCMTD2, ARID1A, TBC1D9, ADCY1, INTS3, RPS4Y1, LAMC1, SKIC8, ATP1B1, EBP, PUM1, SDF2L1,
UQCRB, GALE, RTN3, BTG1, NONO, S100A10, FBXO11, PLAT, CDKN1B, FDPS, CASP1, PFDN5, PSPH, ACSL3, MBP, DENND1B, RNF44, TCF3, DNAJB1, H2AC6, FOSL1, BST2, AQP3, RB1CC1, INSIG1,
NXN, TUBB2A, PTPN6, CST3, ELMO1, CXCL8, CCND2, IRF8, DIAPH2, TRIM14, RPS26, SPRY1, GART, ABCA1, RGS1, NFE2, MICAL3, RUVBL1, SOD2, AKR1C1, CNN3, RBP1, COL9A3, BTG3, EMP1,
CDKN1A, HSPH1, BCAT1, FAM8A1, SPRY2, ID1, PFKFB3, TPP1, HSPB1, CD83, WSB2, SIDT2, TM4SF4, RUSC1, GOLGA8B, ASF1B, HCLS1, RBPMS, SLC25A37, PPP1R2, VLDLR, PAK1, LPAR2, KRT14, ID4,
HERPUD1, GCLC, FBN2, MKRN1, REG3A, CXCL9, EIF3F, CYCS, CYP51A1, DONSON, CDH1, EIF1AY, YWHAB, GCA, AKR1B10, CDK2AP2, LYZ, ELOVL6, MME, OXA1L, KRT4, NDUFA10, TAX1BP3, IGBP1, CEP170,
SEC11A, JAM3, MAPT, PPP3CB, BHMT2, CETN2, RGS10, FABP5, IRAK1, RAD23B, RSL1D1, MTRR, ENOPH1, PDGFC, SGK1, SLC35E2B, ELOB, RIN3, MIR22HG, TXNRD1, TWF1, RPS25, EIF4EBP1, GALNT6, PRDX2,
VCAN, CDC25A, NANS, TUBB3, LGALS1, OLFM4, CHMP2B, SOX4, FRAT2, CCNG1, ITGB1BP1, CD200, INSM1, RAP1GDS1, CLN5, REG1A, SERPING1, SLC6A14, LAMA4, ITM2A, PHB2, PXN, KAT6A, PELI2, SQLE,
GLUL, CYB5A, TNFAIP2, CDKN1C, USP1, S100A6, SLC43A3, MARCKSL1, TCF7L2, APOBEC3B, SULF1, LMBRD1, DAPK1, RAB11FIP1, REEP1, RPL37A, ST13, WSB1, EIF3H, H2AZ1, HPGD, PNP, MXRA5, GPD1L, TACC1,
OXSR1, CYP1A1, PDE4DIP, GAPDH, CERS6, CIRBP, GMDS, DBI, GAS1, MYOF, SLC7A1, ITFG1, PTBP1, NDUFC1, RNF144A, SLC26A2, SLC47A1, KDM5B, MT1E, FADS1, HLA-DMA, TMEM140, IFITM1, PEG3, USP13,
KCTD5, GOLGA8A, LPP, ZNF91, RAD51C, EIF4B, DDHD2, SPTBN1, CPM, SLC25A1, GAS7, STAG2, IRS2, HNRNPAB, FKBP11, TFDP1, ADO, GEM, ANPEP, YES1, TCEA2, NAA15, TMEM14A, CTSE, PRSS2,
PECAM1, ANXA2, PUS7, CSNK1E, ADI1, HSPA5, BNIP3L, ECM1, KMO, HBD, PLPP3, DDX3Y, CRYBG1, CDC42, HOXA5, GCLM, SPON2, ACTA2, NSDHL, EED, NRG1, P2RY14, SAR1B, SLC25A4, H2BC8,
PRKCB, CHD7, LSS, SLC1A5, SIAH2, IL6ST, TACSTD2, GLRX2, MYCN, ALDH3B2, NTRK2, QSOX1, EGFR, LSM1, SP110, ICMT, H2BC12L, MEIS1, FXR1, RCC1, EEF2, ZNF217, LRRC1, HIGD1A, LMO2,
NQO1, GRB10, UCP2, GK, TRIB2, GALC, LAPTM4B, RGS5, ENC1, DDIT4, HSD17B2, PTGDS, CRK, TCN1, ASS1, NCAPD2, LGR5, MDM2, KCNK3, TMEM164, ADAMTS5, MTHFD2, RETREG1, CADM1, GPNMB,
BEX1, CCT2, GSE1, SLC35A1, UBA7, SLC11A2
